Gene list: Carboplatin-14 mg/kg in Saline-Rat-Liver-1d
Species: Rattus norvegicus
Database: Enrichr library DrugMatrix
Set type: genes differentially expressed in rat or human cells and tissues after a compound
Resource: https://ntp.niehs.nih.gov/drugmatrix/

Up-regulated or higher (311):
Cyb5a, Ethe1, LOC100910973, Mtarc2, Taldo1, Hsd17b6, Adss2, Alb, Apoa5, Hao2, Timm13, Slc40a1, Lrp11, Hspb3, Mrps16, Ncln, Mmp2, Tst, Serp1, Serpina3c, Stac3, Rnf114, Tsku, Dapk1, Katnbl1,
Sec22b, Psmd13, Erp29, Sc5d, Egfr, Csrp1, Dus1l, Lage3, Folr1, Rmnd5a, Acsl3, Lcn2, Rps10, Usp18, Pnp, Macrod1, Cxcl12, Plau, Dhrs1, Cyp3a18, Selenbp1, Psmb3, Ugdh, C5h1orf210, Polr1h,
Azgp1, Ebp, Fgb, Sert1, Plac8, C1qa, Psmb10, Atp1b1, Arhgap8, Rab11a, Adamts1, Atp6v0b, Gldc, Msmo1, Rps15, Slco2b1, Oas1k, Agpat2, Cdkn1a, Cideb, Acsl4, Pc, Mvk, Cpt1a, Itih4,
Lrp1, Nr0b2, Ca3, Adra2b, Fkbp11, Hpn, LOC302085, Tpsb2, Dennd2b, Itm2c, Ftcd, C1qc, Tmem50a, Khk, Psme1, Dram2, Yipf1, Psmb7, Cyp2u1, Smad5, Mrpl15, Serping1, Fabp7, Ibsp, Htra1,
Manbal, Zfp36l1, Lman1, Clpp, Tnfsf12, Nit2, Clu, Slpi, Tat, Jun, Gc, Dexi, Rpl18, Tmem205, C13h1orf115, Churc1, Gabarap, Gstt3, Cd302, Ppa1, Tprg1l, Sdf2l1, Abhd14b, Cpb2, Hp,
Rpp25l, Creg1, Serpina10, Vps29, Baat, Pcolce, Msrb1, Cyp2c22, Txn1, Hspa5, Asgr2, Asic3, Isyna1, Gnmt, Sigmar1, Btg2, Timm10, Ehhadh, Aif1, Nfe2l2, Cnpy3, Guk1, Shmt2, Nipsnap1, Insig2,
Serpina3n, Adamtsl4, Fcna, Cth, Pex14, Cops9, Pxmp4, Emc3, Pmvk, Tmem256, Copz1, Mbl1, Ghdc, Mtarc1, Slc22a18, Ddx6, Rab38, Higd2a, Ppp1r3c, Pfdn1, Pabir1, Mat2b, Slc66a2, Hcfc1r1, Banf1,
Kcna2, Tmed7, Adora3, Vkorc1, Tmem134, Atp5mc2, Apoe, Icam1, Vps25, Grhpr, Pemt, Ube2l6, Dnase1l3, Pecr, Nlgn2, G6pc1, Gdf15, Carhsp1, Serpina11, Rnf5, Psma1, Eif5, Cd14, Gadd45gip1, Mrpl14,
Gmppa, Tyrobp, Slc22a7, Spon2, Mrpl16, Cyp2c6, Lamtor4, Cpn1, Acad8, Ctsd, Usp3, Tarbp2, Dnajc15, Cisd3, Sdhb, Uqcc2, Atp5mc1, Cox7b, Tnfrsf9, G0s2, Slc25a30, Cd99l2, Npc2, Ypel3, Scn4a,
Rab11b, Lamtor1, Mpc1, Dnajc3, Dcxr, Srd5a1, Apoa2, Psmc2, Dmac1, C4bpa, Comt, Tmem223, Mfsd2a, Spcs3, Puf60, Glmp, C9, Brd2, Cd3d, Clic2, Ptpa, Bsg, Ndufb8, Akr1a1, Pef1,
Psmd3, Hadhb, Orm1, Serpina3m, Tmem53, Cmbl, Lrpap1, Mrps33, Farsb, LOC120101643, Tmt1a, Ccl6, Cisd1, Pcmtd2, Tmem176a, A2m, Sumo3, Sult1e1, Fdft1, C1qb, Klkb1, Mbd3, Prodh2, Pck1, Mrps5,
Rarres2, Pklr, Map2k5, Abcb11, Slc10a1, Acadvl, Masp2, Ccdc12, Gnb1, Aox1, Mad2l2, Nit1, Marchf6, Slc25a25, Mag, Atp5f1d, Rpl39, Pnrc1, Ctss, P4hb, Litaf, Trappc6a, Anpep, Furin, Map4k3,
Mrps24, Gda, Col18a1, Hacl1, Selenop, Hadh, Tbca, Rnd2, Nrep, Capn15, Sar1b

Down-regulated or lower (289):
Aadat, Acaa1b, Acaa2, Acadl, Acadm, Acads, Acly, Acsl1, Acyp1, Adh1c, Adhfe1, Adi1, Adtrp, Agxt2, Ak2, Akr1c14, Akr1d1, Akr7a3, Alas2, Aldh3a2, Aldh6a1, Amfr, Anapc5, Ang, Ankrd13c,
Apcs, Apoa1, Apoc1, Aqp5, Arf4, Arhgef28, Arl1, As3mt, Atp13a1, Atp5f1a, Atp5f1c, Atp5mc3, Atp5pb, Atp5po, Avpr1a, Bcap31, Bckdhb, Bri3, Btbd1, Btf3, C1qbp, C3, C4bpb, Calm2, Canx,
Cavin3, Ccdc47, Cd63, Cdh1, Cdip1, Cdo1, Ces1c, CES5, Cfi, Chchd3, Chpt1, Clta, Cltc, Cmpk1, Copa, Cope, Cox5a, Crym, Cyp1a2, Cyp2a2, Cyp2c11, Cyp2e1, Cyp2f4, Cyp3a23-3a1, Cyp4f6,
Ddc, Decr1, Dgat2, Dhtkd1, Uox, Dohh, Dpyd, Dstn, Dusp7, Dync1i2, Dynll1, Ebpl, Ece1, Eci3, Eef1b2, Eef2, Eif2s2, Eif3h, Enpp2, Enpp3, Ephx1, Etfb, Fabp1, Fads2, Fahd2a,
Fasn, Fbp1, Fbxw5, Fetub, Fh, Fmo1, Fmo3, Fst, Fth1, Gamt, Gars1, Gbe1, Gckr, Gclc, Gclm, Gdi2, Gjb1, Gk, Glul, Gpalpp1, Gsr, Gstm1, Gsta3, Gucy1b2, Gys2, Hibadh,
Hmgb1, Hmgn1, Hnrnpa1, Hnrnpk, Hnrnpm, Hsbp1, Hsd17b10, Hsd17b2, HSD3B, Hspa8, Hspe1, Iars1, Ilk, Immt, Itih3, Ivns1abp, Jade1, Kank1, Kynu, Lamp2, Ldha, Ldhal1, Lipc, Lmbrd1, LOC685548,
Mal2, Maob, Marveld1, Mdh2, Me1, Mgat3, Mgat4b, Mrfap1, Mrpl27, Myh9, Napa, Naxd, Ndfip1, Ndufa3, Ndufb5, Ndufb7, Ndufs2, Ndufv2, Nlrp6, Nme2, Npm1, Nptxr, Nsdhl, Osbpl9, Osgin1,
Otc, Pacc1, Pbld1, Pcbp1, Pdia3, Pebp1, Pfkfb1, Pgam1, Pgcka1, Pgrmc1, Phb2, Pigr, Plpbp, Pon1, Pon2, Prkd3, Prph, Psma6, Psmc1, Psme2, Ptgr1, Pts, Pttg1ip, Pxmp2, Pyroxd2,
Rab5if, Rack1, Rbm8a, Rbp1, Rcbtb2, Rcl1, Rdh16, Reln, Retsat, Rida, Rnase4, Rnf10, Rnf130, Rpl10, Rpl10a, Rpl23, Rpl29, Rpl32, Rpl6, Rps11, Rps19, Rps3a, Rps5, Rps6, Rps7-ps20,
Rps8, Rpsa, Scarb1, Sdcbp, Sdhd, Sec23b, Secisbp2l, Sephs2, Slc26a8, Slc27a2, Slc2a2, Slc37a4, Slco1a1, Smim14, Snrpel1, Snw1, Sod1, Son, Sparc, Spp2, Stmn1, Sub1, Suclg1, Sult1a1, Sult1b1,
SULT1C1, Sult2a1, Swi5, Sypl1, Tacr1, Tcp1, Tgoln2, Thada, Timm23, Tln2, Tm9sf2, Tmbim6, Tmcc2, Tmed2, Tmed9, Tmem150a, Tnfaip1, Tollip, Tpt1, Tram1, Trap1, Trappc13, Tsc22d1, Tspan12, Ugp2,
Ugt2b15, Upb1, Uqcrc2, Uqcrh, Urah, Urod, Use1, Vtn, Xpo7, Xylb, Yars1, Ybx3, Zc3h15-ps3
